Antiretroviral Hiv-Specific Perinatally Children GSE138804 1
Homo sapiens, Enrichr library RNAseq Automatic GEO Signatures Human

Study: GSE138804
Set type: genes differentially expressed between conditions of a GEO RNA-seq study

Up-regulated or higher (250):
RAB29, SLC25A6, RPL21, SCAND1, VPS51, RIOX1, RPS5, RPS27A, FAM222A, JADE2, COX6A1, SMARCD1, LRP10, APH1A, PGAM5, PHB1, CPTP, TGIF1, CCT7, RPL7A, CCR7, FBXL14, CSTF2T, AAR2, RNPEPL1,
RPL18, RPS21, EIF1AD, EIF5A, XRCC6, ANXA7, WDR18, AFG3L2, PEF1, DDA1, SENP3, DHX9, RPS19, NAXE, ASB6, YDJC, RPS20, RPL7, XRCC5, LIMK2, RPUSD1, ISY1, EMG1, SMU1, YKT6,
NUDT16L1, DCAF11, DHX37, KDM8, MAF1, GPR132, SCAMP3, PSME3, PIM3, SLC25A38, LARS2, EIF3L, PRPS1, TPRG1L, UBE2S, SLC10A3, TRBC1, PRPF19, WDR82, PEBP1, DDX28, PQBP1, SMARCB1, EIF3K, ALG1,
SSNA1, ATP1A3, MEPCE, AC012314.4, PHF5A, MRPL20, XRN2, RPS14, RPS10, S1PR4, C8orf33, CD3D, KCNA3, TBC1D13, RPL13, PSMF1, RPL18A, DNAJC9, TLE5, KARS1, REXO4, ORAI1, HAX1, RPL4, UXT,
EIF3I, AC012314.1, STOML2, CD7, PRMT6, RBM15B, UTP4, MZT2B, SLC25A5, GIMAP5, PPIL1, MFNG, CD8A, SOD1, CCT4, DOLK, ACO2, TRIM28, GRWD1, EHD1, RPS12, SELL, DNLZ, PCYT2, CCT3,
NUBP2, MAPKAPK2, LRRC47, PHB2, S1PR1, FLOT2, UQCRFS1, PDK2, USP11, RPS3, RETREG3, TOR3A, RRS1, ARHGAP1, INO80, TSSC4, TUFM, RAB43, IRF2BP1, TP53, ABCF2, NDUFAF3, TLNRD1, RPIA, ZNF787,
C1QBP, WDR43, CBX6, POLE3, ZNF689, ABT1, EPC2, AC012314.5, TRMT61A, STRAP, PEX16, SF3B5, RPL14, FEM1A, EMC8, TMEM203, MTMR14, H2AX, HNRNPUL1, BBLN, KCTD2, GPR137, IMPDH1P10, RNF167, EIF3F,
MAZ, MRPL49, TINF2, CD3G, TWNK, SLC39A3, CD3E, TUSC2, NOL6, RAN, RPS7, GPATCH3, NME2, LSR, AC012314.2, CENPB, EEIG1, ATP5F1B, BTF3, AC012314.3, YRDC, RNF26, SF3B4, PUF60, UBIAD1,
NDUFA11, NELFB, SDHAF2, RPL23A, TRBC2, MCRIP1, PRUNE1, ALYREF, ATXN7L3, IL7R, TMEM184B, CHCHD2, ARMC5, PES1, PPP1R16B, CTBP1, RPLP0, EIF6, POLR3H, NDUFB11, MRPL12, AEN, SNX17, SLC5A6, URB2,
PATZ1, RPSA, AC012314.6, FASTKD4, FRAT1, B3GLCT, POLDIP2, RPL10A, SUV39H1, TOMM22, AURKAIP1, MRPL47, SLC25A3, MARS2, ZNF410, PPIA, HNRNPA0, UBB, STAT5A, PLEKHJ1, ATG13, SRM, SNRPB, ARMC6, ISG20L2

Down-regulated or lower (250):
TMPRSS13, PGM5P2, RCOR3, ZNF333, GLB1L, RP11-47I22.4, EPHX1, MYO10, AC011933.2, SLC15A2, CHD9, CCDC14, FAM216A, LRRC37B, SNAPC3, KCNE4, PDE8A, ABCB6, APAF1, ZNF808, XRCC2, SAPCD1, PLCXD3, LUC7L3, IFT172,
N4BP2L2, RP1-21O18.3, WNT10A, MINDY2, MSX1, WDR27, ZNF84, GOLGA1, PFN1P2, GSG1, MT-ATP8, OMG, WSB1, ADSS1, ALOX12P2, RP11-157K17.5, RP11-162G10.1, CH17-258A22.4, NEMF, RAB28P5, FAM13A, ODF2L, TRAPPC3L, ZNF23, BTN2A3P,
SUZ12P1, GRAMD4P3, UNC5CL, VDAC1P8, MT-ND6, ZDHHC15, PARP2, GLIPR1L2, RPAP2, PNMA2, HERC2P8, NADSYN1, AC017081.3, NPM1P40, GABRP, RP11-344N10.4, MRO, RP11-123C21.2, RPL17P50, AP002962.1, AC124914.3, ZRANB2, TRPM4, NEDD4, RCN3,
SYTL1, AC159540.14, ADGRB2, ZNF439, DZIP3, CMB9-22P13.1, LRRC37BP1, AC017081.1, RP11-652G5.2, ABCA5, HHLA1, PPP1R3E, UBE2Q2P2, HSPA7, ATXN3, SCART1, RP11-14I17.1, ICAM5, GPM6B, ETFBKMT, ANKRD10, CBX5P1, BMS1P1, KPNA5, MSS51,
ZBTB25, ZNF558, HHLA2, HERC2P9, HELZ, C11orf65, BNIP3P1, RP11-402J7.2, ZSCAN30, PPFIA4, NKTR, MEIS3, NPHP3, SLC16A14, BNIP3P40, ACAD11, MLH3, NOXA1, ZNF83, SCRG1, ADAM28, ZMYM2, OGA, ZNF433, DDHD2,
VAMP4, MON2, GOLGA6L9, RAD52, ALDH1A2, PPIL3, VPS13A, RP11-797H7.1, ADAM32, MTERF2, RP3-449O17.1, SHOC1, MUC21, FBXO15, PHF21A, NREP, TPCN1, HTN1, AP000769.1, REXO1L1P, TNXB, SALL4, TMEM182, ALOX12B, CRYZL1,
BRWD3, KCNV1, TPRXL, RP11-674I16.2, CATSPER2, CCDC144A, ZNF117, ANKRD36C, ZNF442, RANP4, C12orf76, ANO8, FHAD1, COLEC12, WDR5B, ARK2C, BLTP1, ZNF233, RP11-484L7.2, AC024560.3, KRABD5, SLC6A8, SBF2, ATP10B, TCTN1,
FRA10AC1, RP11-480N24.4, FNTB, RP11-549L6.2, ITGB3BP, EXD3, DPRXP4, DNAH14, NPIPB9, CCDC18, HERC3, CCNG2, HERC2P5, AC079753.4, MIPOL1, RP11-572P18.1, XPNPEP1, FSIP2, LRRK1, CALB1, CIART, LPO, ASB14, MTMR7, TAF9B,
ALG13, ADCY10P1, N4BP2L1, CAPN12, MIMS1, RAB3A, GOLGA8A, ZNF248, XPO1, CYP3A7, TMEM212, RP11-155G14.5, P4HA2, SLC17A9, CFAP54, RP11-536C10.3, KAZN, CSPG4P12, EFCAB7, TNNT3, CFAP96, SOX11, PCGF3, ETV5, PHACTR3,
MSH5, TIMM9P2, FAM114A1, LPP, DGCR5, GPSM2, RARB, FAM153B, PUS10, MNMIP1, POFUT4, MPV17L, RP11-504P24.3, MAB21L3, TRAF5, USP48, ANKZF1, CFAP97D1, ABCC9, DDB2, STARD9, TBC1D8B, YEATS2, INTU, SLC9A4
